isopropamide iodide-7133
Homo sapiens, Harmonizome dataset CMAP Signatures of Differentially Expressed Genes for Small Molecules

Set type: small molecule perturbation
Association: gene-small molecule associations by differential expression of gene following small molecule perturbation
Measurement: gene expression by microarray

Increased expression (100):
- RPAIN (RPA interacting protein)
- DMTN (dematin actin binding protein)
- DNAJB5 (DnaJ heat shock protein family (Hsp40) member B5)
- DDN (dendrin)
- SIGLEC8 (sialic acid binding Ig like lectin 8)
- SULT1A1 (sulfotransferase family 1A member 1)
- GSAP (gamma-secretase activating protein)
- CXCL3 (C-X-C motif chemokine ligand 3)
- NSD1 (nuclear receptor binding SET domain protein 1)
- SYT1 (synaptotagmin 1)
- PLCD1 (phospholipase C delta 1)
- EN2 (engrailed homeobox 2)
- PTPN9 (protein tyrosine phosphatase non-receptor type 9)
- IL6ST (interleukin 6 cytokine family signal transducer)
- BTN3A1 (butyrophilin subfamily 3 member A1)
- SF3B3 (splicing factor 3b subunit 3)
- AUH (AU RNA binding methylglutaconyl-CoA hydratase)
- ALDH1B1 (aldehyde dehydrogenase 1 family member B1)
- ZNF79 (zinc finger protein 79)
- GFER (growth factor, augmenter of liver regeneration)
- RAB35 (RAB35, member RAS oncogene family)
- PRMT2IP (PRMT2 interacting protein)
- TXLNG (taxilin gamma)
- NCOA2 (nuclear receptor coactivator 2)
- FBXL2 (F-box and leucine rich repeat protein 2)
- JAK2 (Janus kinase 2)
- THOC5 (THO complex subunit 5)
- HSD17B8 (hydroxysteroid 17-beta dehydrogenase 8)
- WSB1 (WD repeat and SOCS box containing 1)
- RELB (RELB proto-oncogene, NF-kB subunit)
- KLHL28 (kelch like family member 28)
- HSD17B2 (hydroxysteroid 17-beta dehydrogenase 2)
- HLX (H2.0 like homeobox)
- ARL15 (ARF like GTPase 15)
- KRIT1 (KRIT1 ankyrin repeat containing)
- SLC2A8 (solute carrier family 2 member 8)
- DMAC2 (distal membrane arm assembly component 2)
- ABCB9 (ATP binding cassette subfamily B member 9)
- LOC202181
- NCKIPSD (NCK interacting protein with SH3 domain)
- CDYL (chromodomain Y like)
- UTRN (utrophin)
- SLC25A16 (solute carrier family 25 member 16)
- PIP5K1A (phosphatidylinositol-4-phosphate 5-kinase type 1 alpha)
- MVK (mevalonate kinase)
- TTC38 (tetratricopeptide repeat domain 38)
- RAB40B (RAB40B, member RAS oncogene family)
- WWP2 (WW domain containing E3 ubiquitin protein ligase 2)
- MAPK14 (mitogen-activated protein kinase 14)
- MCM3AP (minichromosome maintenance complex component 3 associated protein)
- ZNF197 (zinc finger protein 197)
- CCT6B (chaperonin containing TCP1 subunit 6B)
- PGCKA1 (PDCD10 and GCKIII kinases associated 1)
- C2orf68 (chromosome 2 open reading frame 68)
- IL11RA (interleukin 11 receptor subunit alpha)
- OGFOD3 (2-oxoglutarate and iron dependent oxygenase domain containing 3)
- STAC (SH3 and cysteine rich domain)
- CCS (copper chaperone for superoxide dismutase)
- CASP1 (caspase 1)
- TFAP2C (transcription factor AP-2 gamma)
- HOMER3 (homer scaffold protein 3)
- CREBZF (CREB/ATF bZIP transcription factor)
- UROD (uroporphyrinogen decarboxylase)
- CREB3L1 (cAMP responsive element binding protein 3 like 1)
- LIMK2 (LIM domain kinase 2)
- ACSM3 (acyl-CoA synthetase medium chain family member 3)
- RAB28 (RAB28, member RAS oncogene family)
- ZBTB44 (zinc finger and BTB domain containing 44)
- RUNX1 (RUNX family transcription factor 1)
- MTCL2 (microtubule crosslinking factor 2)
- DDX6 (DEAD-box helicase 6)
- SPEG (striated muscle enriched protein kinase)
- TESK2 (testis associated actin remodelling kinase 2)
- PRR14L (proline rich 14 like)
- TFIP11 (tuftelin interacting protein 11)
- WDR4 (WDR4 tRNA N7-guanosine methyltransferase non-catalytic subunit)
- PLAC1 (placenta associated 1)
- PARVA (parvin alpha)
- CPNE7 (copine 7)
- RANBP3 (RAN binding protein 3)
- CLCN4 (Cl-/H+ antiporter 4)
- TCF4 (transcription factor 4)
- ATPAF2 (ATP synthase mitochondrial F1 complex assembly factor 2)
- TGOLN2 (trans-golgi network protein 2)
- SLC19A1 (solute carrier family 19 member 1)
- PLK4 (polo like kinase 4)
- SPTLC2 (serine palmitoyltransferase long chain base subunit 2)
- PPP4R4 (protein phosphatase 4 regulatory subunit 4)
- DOCK10 (dedicator of cytokinesis 10)
- CCDC7 (coiled-coil domain containing 7)
- SETDB1 (SET domain bifurcated histone lysine methyltransferase 1)
- TELO2 (telomere maintenance 2)
- STEEP1 (STING1 ER exit protein 1)
- CCDC85C (coiled-coil domain containing 85C)
- ZNF137P (zinc finger protein 137, pseudogene)
- SLC6A6 (solute carrier family 6 member 6)
- EMC3 (ER membrane protein complex subunit 3)
- NUS1P3 (NUS1 pseudogene 3)
- FDX1 (ferredoxin 1)
- ATP2A2 (ATPase sarcoplasmic/endoplasmic reticulum Ca2+ transporting 2)

Decreased expression (100):
- SIX1 (SIX homeobox 1)
- NEIL3 (nei like DNA glycosylase 3)
- TMOD3 (tropomodulin 3)
- MTNAP1 (mitochondrial nucleoid associated protein 1)
- PCF11 (PCF11 cleavage and polyadenylation factor subunit)
- STX18 (syntaxin 18)
- POLH (DNA polymerase eta)
- MFSD12 (major facilitator superfamily domain containing 12)
- TUBA3D (tubulin alpha 3d)
- RNF25 (ring finger protein 25)
- EPHB6 (EPH receptor B6)
- PHKG2 (phosphorylase kinase catalytic subunit gamma 2)
- CCRL2 (C-C motif chemokine receptor like 2)
- ATG9A (autophagy related 9A)
- PHLDA3 (pleckstrin homology like domain family A member 3)
- RNF19A (ring finger protein 19A, RBR E3 ubiquitin protein ligase)
- SDC3 (syndecan 3)
- ETV4 (ETS variant transcription factor 4)
- MMP13 (matrix metallopeptidase 13)
- TUBA3C (tubulin alpha 3c)
- NCS1 (neuronal calcium sensor 1)
- ICE2 (interactor of little elongation complex ELL subunit 2)
- SLC8B1 (solute carrier family 8 member B1)
- FBXW4 (F-box and WD repeat domain containing 4)
- SCML2 (Scm polycomb group protein like 2)
- TBC1D10B (TBC1 domain family member 10B)
- RHOBTB1 (Rho related BTB domain containing 1)
- SNAPC2 (small nuclear RNA activating complex polypeptide 2)
- THBS3 (thrombospondin 3)
- ARAP3 (ArfGAP with RhoGAP domain, ankyrin repeat and PH domain 3)
- OCLN (occludin)
- LRP5 (LDL receptor related protein 5)
- KLC2 (kinesin light chain 2)
- ZBED1 (zinc finger BED-type containing 1)
- CCNT1 (cyclin T1)
- EEIG1 (estrogen-induced osteoclastogenesis regulator 1)
- ANAPC2 (anaphase promoting complex subunit 2)
- EGLN2 (egl-9 family hypoxia inducible factor 2)
- XYLT2 (xylosyltransferase 2)
- TTBK2 (tau tubulin kinase 2)
- RAB4B (RAB4B, member RAS oncogene family)
- TTC23 (tetratricopeptide repeat domain 23)
- DYNC1I1 (dynein cytoplasmic 1 intermediate chain 1)
- NOL6 (nucleolar protein 6)
- INPP5E (inositol polyphosphate-5-phosphatase E)
- TGS1 (trimethylguanosine synthase 1)
- ZBTB3 (zinc finger and BTB domain containing 3)
- METTL25B (methyltransferase like 25B)
- PLEKHO2 (pleckstrin homology domain containing O2)
- PPL (periplakin)
- SLC17A5 (solute carrier family 17 member 5)
- SOX12 (SRY-box transcription factor 12)
- AUP1 (AUP1 lipid droplet regulating VLDL assembly factor)
- MSANTD2 (Myb/SANT DNA binding domain containing 2)
- ZNF408 (zinc finger protein 408)
- PAQR4 (progestin and adipoQ receptor family member 4)
- NECTIN2 (nectin cell adhesion molecule 2)
- ZNF177 (zinc finger protein 177)
- THAP1 (THAP domain containing 1)
- NHEJ1 (non-homologous end joining factor 1)
- ALDH3A1 (aldehyde dehydrogenase 3 family member A1)
- ACTR3B (actin related protein 3B)
- DHTKD1 (dehydrogenase E1 and transketolase domain containing 1)
- MITF (melanocyte inducing transcription factor)
- CHML (CHM like Rab escort protein)
- UBL4A (ubiquitin like 4A)
- PLEKHM2 (pleckstrin homology and RUN domain containing M2)
- COCH (cochlin)
- DDIT4 (DNA damage inducible transcript 4)
- DHRS11 (dehydrogenase/reductase 11)
- CHST10 (carbohydrate sulfotransferase 10)
- SEC22A (SEC22 homolog A, vesicle trafficking protein)
- HIRA (histone cell cycle regulator)
- DNAJC17 (DnaJ heat shock protein family (Hsp40) member C17)
- RPGR (retinitis pigmentosa GTPase regulator)
- MACO1 (macoilin 1)
- FAM114A2 (family with sequence similarity 114 member A2)
- KRT75 (keratin 75)
- CWF19L1 (CWF19 like cell cycle control factor 1)
- WASF2 (WASP family member 2)
- UNKL (unk like zinc finger)
- LMNB1 (lamin B1)
- YIPF3 (Yip1 domain family member 3)
- RAD54L2 (RAD54 like 2)
- GAA (alpha glucosidase)
- KIAA1549L (KIAA1549 like)
- TENM4 (teneurin transmembrane protein 4)
- ARHGEF5 (Rho guanine nucleotide exchange factor 5)
- TIMM50 (translocase of inner mitochondrial membrane 50)
- BANK1 (B cell scaffold protein with ankyrin repeats 1)
- PPP1R26 (protein phosphatase 1 regulatory subunit 26)
- FADS2 (fatty acid desaturase 2)
- RNF146 (ring finger protein 146)
- DEF6 (DEF6 guanine nucleotide exchange factor)
- PLD2 (phospholipase D2)
- HYAL3 (hyaluronidase 3)
- MAPK3 (mitogen-activated protein kinase 3)
- CLK1 (CDC like kinase 1)
- DPY19L2P2 (DPY19L2 pseudogene 2)
- SPSB1 (splA/ryanodine receptor domain and SOCS box containing 1)
